Set: BRD-K13390322_AT-7519_PC3_24_h_1.11_um
Species: Homo sapiens
Database: Harmonizome dataset LINCS L1000 CMAP Signatures of Differentially Expressed Genes for Small Molecules
Set type: small molecule perturbation
Association: gene-small molecule associations by differential expression of gene following small molecule perturbation
Measurement: gene expression by L1000 assay

Increased expression (115):
- HBEGF (heparin binding EGF like growth factor)
- DUSP14 (dual specificity phosphatase 14)
- ETS2 (ETS proto-oncogene 2, transcription factor)
- PPARD (peroxisome proliferator activated receptor delta)
- GDF15 (growth differentiation factor 15)
- CXADR (CXADR cell adhesion molecule)
- FADS3 (fatty acid desaturase 3)
- IL6 (interleukin 6)
- HBB (hemoglobin subunit beta)
- MAFB (MAF bZIP transcription factor B)
- BMP2 (bone morphogenetic protein 2)
- A2M (alpha-2-macroglobulin)
- CCDC6 (coiled-coil domain containing 6)
- CXCL3 (C-X-C motif chemokine ligand 3)
- TRIO (trio Rho guanine nucleotide exchange factor)
- 1060P11.3
- RNMT (RNA guanine-7 methyltransferase)
- UGDH (UDP-glucose 6-dehydrogenase)
- CDKN1A (cyclin dependent kinase inhibitor 1A)
- EMX2 (empty spiracles homeobox 2)
- CCL20 (C-C motif chemokine ligand 20)
- CD1E (CD1e molecule)
- CXCL14 (C-X-C motif chemokine ligand 14)
- GAD1 (glutamate decarboxylase 1)
- KCNK1 (potassium two pore domain channel subfamily K member 1)
- ADM (adrenomedullin)
- GPM6B (glycoprotein M6B)
- SLC2A1 (solute carrier family 2 member 1)
- SERTAD2 (SERTA domain containing 2)
- PDGFA (platelet derived growth factor subunit A)
- MT1M (metallothionein 1M)
- FGFR3 (fibroblast growth factor receptor 3)
- IL32 (interleukin 32)
- TSC22D3 (TSC22 domain family member 3)
- RIOK3 (RIO kinase 3)
- TMBIM1 (transmembrane BAX inhibitor motif containing 1)
- IGFBP3 (insulin like growth factor binding protein 3)
- MT1E (metallothionein 1E)
- SERPINB2 (serpin family B member 2)
- SPTLC2 (serine palmitoyltransferase long chain base subunit 2)
- NTRK2 (neurotrophic receptor tyrosine kinase 2)
- PTX3 (pentraxin 3)
- EIF1 (eukaryotic translation initiation factor 1)
- ARPP19 (cAMP regulated phosphoprotein 19)
- VEGFA (vascular endothelial growth factor A)
- DNAJB6 (DnaJ heat shock protein family (Hsp40) member B6)
- SCG5 (secretogranin V)
- VAV3 (vav guanine nucleotide exchange factor 3)
- CXCL8 (C-X-C motif chemokine ligand 8)
- SMAD3 (SMAD family member 3)
- BAMBI (BMP and activin membrane bound inhibitor)
- PHLDA2 (pleckstrin homology like domain family A member 2)
- GNA13 (G protein subunit alpha 13)
- SELENOP (selenoprotein P)
- HMOX1 (heme oxygenase 1)
- FAM107A (family with sequence similarity 107 member A)
- MPPED2 (metallophosphoesterase domain containing 2)
- KLHL21 (kelch like family member 21)
- AGO2 (argonaute RISC catalytic component 2)
- ATP6AP1 (ATPase H+ transporting accessory protein 1)
- GORASP2 (golgi reassembly stacking protein 2)
- GADD45A (growth arrest and DNA damage inducible alpha)
- ENO2 (enolase 2)
- MKNK2 (MAPK interacting serine/threonine kinase 2)
- MAX (MYC associated transcriptional regulator X)
- PTN (pleiotrophin)
- DNAJB1 (DnaJ heat shock protein family (Hsp40) member B1)
- FASTKD5 (FASTK mitochondrial RNA regulator 5)
- CXCL1 (C-X-C motif chemokine ligand 1)
- USP6NL (USP6 N-terminal like)
- KRT6A (keratin 6A)
- EMP1 (epithelial membrane protein 1)
- PTGS2 (prostaglandin-endoperoxide synthase 2)
- GLUL (glutamate-ammonia ligase)
- TNFRSF10B (TNF receptor superfamily member 10b)
- ATP6V0E2 (ATPase H+ transporting V0 subunit e2)
- STC2 (stanniocalcin 2)
- MT1F (metallothionein 1F)
- IL1B (interleukin 1 beta)
- HSPA1A (heat shock protein family A (Hsp70) member 1A)
- PAK6 (p21 (RAC1) activated kinase 6)
- PLEKHB2 (pleckstrin homology domain containing B2)
- TNFAIP3 (TNF alpha induced protein 3)
- NDRG1 (N-myc downstream regulated 1)
- NMU (neuromedin U)
- SNN (stannin)
- HERPUD1 (homocysteine inducible ER protein with ubiquitin like domain 1)
- JUND (JunD proto-oncogene, AP-1 transcription factor subunit)
- DDIT4 (DNA damage inducible transcript 4)
- MGLL (monoglyceride lipase)
- TICAM1 (TIR domain containing adaptor molecule 1)
- WIF1 (Wnt inhibitory factor 1)
- TGFA (transforming growth factor alpha)
- SOD2 (superoxide dismutase 2)
- RSL1D1 (ribosomal L1 domain containing 1)
- PMAIP1 (phorbol-12-myristate-13-acetate-induced protein 1)
- DUSP7 (dual specificity phosphatase 7)
- SOX9 (SRY-box transcription factor 9)
- GRIA2 (glutamate ionotropic receptor AMPA type subunit 2)
- MAFF (MAF bZIP transcription factor F)
- SFN (stratifin)
- EDN1 (endothelin 1)
- KRT23 (keratin 23)
- PPP1R15A (protein phosphatase 1 regulatory subunit 15A)
- HCAR3 (hydroxycarboxylic acid receptor 3)
- SLC16A3 (solute carrier family 16 member 3)
- ACKR3 (atypical chemokine receptor 3)
- HSPA5 (heat shock protein family A (Hsp70) member 5)
- SYBU (syntabulin)
- EFNB2 (ephrin B2)
- DDX52 (DExD-box helicase 52)
- SDC2 (syndecan 2)
- BCL6 (BCL6 transcription repressor)
- PDE2A (phosphodiesterase 2A)
- MSX1 (msh homeobox 1)

Decreased expression (96):
- FZD7 (frizzled class receptor 7)
- PRKD3 (protein kinase D3)
- TMSB15A (thymosin beta 15A)
- PAIP1 (poly(A) binding protein interacting protein 1)
- OLFML2B (olfactomedin like 2B)
- COMMD4 (COMM domain containing 4)
- IFI35 (interferon induced protein 35)
- OLFML3 (olfactomedin like 3)
- MLLT11 (MLLT11 transcription factor 7 cofactor)
- GSTA4 (glutathione S-transferase alpha 4)
- SMC4 (structural maintenance of chromosomes 4)
- CAV1 (caveolin 1)
- RDX (radixin)
- BEX3 (brain expressed X-linked 3)
- KLHDC2 (kelch domain containing 2)
- SNCA (synuclein alpha)
- PLPP2 (phospholipid phosphatase 2)
- FUT8 (fucosyltransferase 8)
- AURKB (aurora kinase B)
- TCTA (T cell leukemia translocation altered)
- GALC (galactosylceramidase)
- FZD2 (frizzled class receptor 2)
- INTS3 (integrator complex subunit 3)
- MYL6B (myosin light chain 6B)
- PNISR (PNN interacting serine and arginine rich protein)
- ACADVL (acyl-CoA dehydrogenase very long chain)
- POSTN (periostin)
- ANP32E (acidic nuclear phosphoprotein 32 family member E)
- PSRC1 (proline and serine rich coiled-coil 1)
- THTPA (thiamine triphosphatase)
- RBPMS (RNA binding protein, mRNA processing factor)
- KCNMA1 (potassium calcium-activated channel subfamily M alpha 1)
- SMYD3 (SET and MYND domain containing 3)
- COL5A2 (collagen type V alpha 2 chain)
- HPGD (15-hydroxyprostaglandin dehydrogenase)
- TIA1 (TIA1 cytotoxic granule associated RNA binding protein)
- ETV1 (ETS variant transcription factor 1)
- WDR13 (WD repeat domain 13)
- PBX1 (PBX homeobox 1)
- PFN2 (profilin 2)
- CD24 (CD24 molecule)
- PLBD1 (phospholipase B domain containing 1)
- CD44 (CD44 molecule (IN blood group))
- DCN (decorin)
- HACD1 (3-hydroxyacyl-CoA dehydratase 1)
- IGHM (immunoglobulin heavy constant mu)
- TAX1BP3 (Tax1 binding protein 3)
- AMIGO2 (adhesion molecule with Ig like domain 2)
- TOP2A (DNA topoisomerase II alpha)
- CHMP4A (charged multivesicular body protein 4A)
- GALE (UDP-galactose-4-epimerase)
- TAF10 (TATA-box binding protein associated factor 10)
- UQCRFS1 (ubiquinol-cytochrome c reductase, Rieske iron-sulfur polypeptide 1)
- ALOX5 (arachidonate 5-lipoxygenase)
- NRP1 (neuropilin 1)
- CCN1 (cellular communication network factor 1)
- TIMM8B (translocase of inner mitochondrial membrane 8 homolog B)
- COMMD3 (COMM domain containing 3)
- TCN1 (transcobalamin 1)
- AGR2 (anterior gradient 2, protein disulphide isomerase family member)
- HDAC6 (histone deacetylase 6)
- TPBG (trophoblast glycoprotein)
- FABP6 (fatty acid binding protein 6)
- PPIE (peptidylprolyl isomerase E)
- NETO2 (neuropilin and tolloid like 2)
- PAPSS2 (3'-phosphoadenosine 5'-phosphosulfate synthase 2)
- PIN1 (peptidylprolyl cis/trans isomerase, NIMA-interacting 1)
- ACOT13 (acyl-CoA thioesterase 13)
- CKAP4 (cytoskeleton associated protein 4)
- AMDHD2 (amidohydrolase domain containing 2)
- MDFIC (MyoD family inhibitor domain containing)
- GAS1 (growth arrest specific 1)
- CEP55 (centrosomal protein 55)
- CEP15 (centrosomal protein 15)
- SFRP1 (secreted frizzled related protein 1)
- HMGB3 (high mobility group box 3)
- FAHD2A (fumarylacetoacetate hydrolase domain containing 2A)
- SLC25A11 (solute carrier family 25 member 11)
- KYNU (kynureninase)
- KIF20A (kinesin family member 20A)
- UCHL1 (ubiquitin C-terminal hydrolase L1)
- CCDC90B (coiled-coil domain containing 90B)
- TSPAN8 (tetraspanin 8)
- CILP (cartilage intermediate layer protein)
- LOC100272216
- NTS (neurotensin)
- TPM2 (tropomyosin 2)
- SVIL (supervillin)
- AZGP1 (alpha-2-glycoprotein 1, zinc-binding)
- MRPL12 (mitochondrial ribosomal protein L12)
- CCN2 (cellular communication network factor 2)
- SEPTIN10 (septin 10)
- PCM1 (pericentriolar material 1)
- DZIP3 (DAZ interacting zinc finger protein 3)
- GYG1 (glycogenin 1)
- RARRES1 (retinoic acid receptor responder 1)
